Gene list: Synapse spine formation regulate autism, PMC5112273 (Table2)
Species: Homo sapiens
Database: Enrichr library Table Mining of CRISPR Studies
Study: PMC5112273
Set type: hits from tables of published CRISPR screens

Genes (15):
- UBE3A (ubiquitin protein ligase E3A)
- SYNGAP1 (synaptic Ras GTPase activating protein 1)
- MECP2 (methyl-CpG binding protein 2)
- SHANK3 (SH3 and multiple ankyrin repeat domains 3)
- ELMO1 (engulfment and cell motility 1)
- GRIN2B (glutamate ionotropic receptor NMDA type subunit 2B)
- FMR1 (fragile X messenger ribonucleoprotein 1)
- PTEN (phosphatase and tensin homolog)
- CDKL5 (cyclin dependent kinase like 5)
- ADNP (activity dependent neuroprotector homeobox)
- CNTNAP2 (contactin associated protein 2)
- CTTNBP2 (cortactin binding protein 2)
- DYRK1A (dual specificity tyrosine phosphorylation regulated kinase 1A)
- DLGAP2 (DLG associated protein 2)
- NLGN4X (neuroligin 4 X-linked)
